spiradoline-3901
Homo sapiens, Harmonizome dataset CMAP Signatures of Differentially Expressed Genes for Small Molecules

Set type: small molecule perturbation
Association: gene-small molecule associations by differential expression of gene following small molecule perturbation
Measurement: gene expression by microarray

Increased expression (99):
- RNF17 (ring finger protein 17)
- PDE9A (phosphodiesterase 9A)
- POU2F3 (POU class 2 homeobox 3)
- ARAP1 (ArfGAP with RhoGAP domain, ankyrin repeat and PH domain 1)
- TTLL5 (tubulin tyrosine ligase like 5)
- LIMS2 (LIM zinc finger domain containing 2)
- CEP152 (centrosomal protein 152)
- CABP2 (calcium binding protein 2)
- FGFR1 (fibroblast growth factor receptor 1)
- FAM76A (family with sequence similarity 76 member A)
- HIGD2A (HIG1 hypoxia inducible domain family member 2A)
- GCKR (glucokinase regulator)
- PDE10A (phosphodiesterase 10A)
- SNCA (synuclein alpha)
- ARL3 (ARF like GTPase 3)
- ECPAS (Ecm29 proteasome adaptor and scaffold)
- CYP2D6 (cytochrome P450 family 2 subfamily D member 6 (gene/pseudogene))
- SUN1 (Sad1 and UNC84 domain containing 1)
- GFER (growth factor, augmenter of liver regeneration)
- MAP3K13 (mitogen-activated protein kinase kinase kinase 13)
- STAT2 (signal transducer and activator of transcription 2)
- SIRT5 (sirtuin 5)
- ZNF235 (zinc finger protein 235)
- IL25 (interleukin 25)
- CPEB3 (cytoplasmic polyadenylation element binding protein 3)
- ZNF507 (zinc finger protein 507)
- CDC25C (cell division cycle 25C)
- RIOK3 (RIO kinase 3)
- GJA4 (gap junction protein alpha 4)
- TNFRSF11B (TNF receptor superfamily member 11b)
- LY9 (lymphocyte antigen 9)
- MXRA8 (matrix remodeling associated 8)
- CYP2C9 (cytochrome P450 family 2 subfamily C member 9)
- CNIH3 (cornichon family AMPA receptor auxiliary protein 3)
- TIAL1 (TIA1 cytotoxic granule associated RNA binding protein like 1)
- KCNJ5 (potassium inwardly rectifying channel subfamily J member 5)
- MED16 (mediator complex subunit 16)
- HOXA10 (homeobox A10)
- GRIK5 (glutamate ionotropic receptor kainate type subunit 5)
- NECAB2 (N-terminal EF-hand calcium binding protein 2)
- TCF7L1 (transcription factor 7 like 1)
- BCL2 (BCL2 apoptosis regulator)
- NUP54 (nucleoporin 54)
- STK17B (serine/threonine kinase 17b)
- NYNRIN (NYN domain and retroviral integrase containing)
- MPP1 (MAGUK p55 scaffold protein 1)
- DRD2 (dopamine receptor D2)
- CNOT4 (CCR4-NOT transcription complex subunit 4)
- UBR4 (ubiquitin protein ligase E3 component n-recognin 4)
- C3AR1 (complement C3a receptor 1)
- LYZL6 (lysozyme like 6)
- MON2 (MON2 regulator of endosome-to-Golgi trafficking)
- DLC1 (DLC1 Rho GTPase activating protein)
- CAMK1G (calcium/calmodulin dependent protein kinase IG)
- CYLC1 (cylicin 1)
- FOXP3 (forkhead box P3)
- ZBTB33 (zinc finger and BTB domain containing 33)
- EFNA5 (ephrin A5)
- ZSCAN32 (zinc finger and SCAN domain containing 32)
- LSP1 (lymphocyte specific protein 1)
- REM1 (RRAD and GEM like GTPase 1)
- SLCO4C1 (solute carrier organic anion transporter family member 4C1)
- SOS2 (SOS Ras/Rho guanine nucleotide exchange factor 2)
- BDNF (brain derived neurotrophic factor)
- CLSTN2 (calsyntenin 2)
- PIP5K1A (phosphatidylinositol-4-phosphate 5-kinase type 1 alpha)
- KMO (kynurenine 3-monooxygenase)
- GNAO1 (G protein subunit alpha o1)
- SCN10A (sodium voltage-gated channel alpha subunit 10)
- A2M (alpha-2-macroglobulin)
- PARP3 (poly(ADP-ribose) polymerase family member 3)
- SERHL2 (serine hydrolase like 2)
- FEZ1 (fasciculation and elongation protein zeta 1)
- ADAM20 (ADAM metallopeptidase domain 20)
- NPY1R (neuropeptide Y receptor Y1)
- CAMKK2 (calcium/calmodulin dependent protein kinase kinase 2)
- ITGB1 (integrin subunit beta 1)
- PTPN11 (protein tyrosine phosphatase non-receptor type 11)
- PTPN22 (protein tyrosine phosphatase non-receptor type 22)
- TNPO2 (transportin 2)
- MINDY2 (MINDY lysine 48 deubiquitinase 2)
- TUBA4B (tubulin alpha 4b)
- ADRA2B (adrenoceptor alpha 2B)
- NELL2 (neural EGFL like 2)
- PCSK6 (proprotein convertase subtilisin/kexin type 6)
- RPS6KA2 (ribosomal protein S6 kinase A2)
- PACS1 (phosphofurin acidic cluster sorting protein 1)
- AKR1C1 (aldo-keto reductase family 1 member C1)
- TECTA (tectorin alpha)
- HYAL3 (hyaluronidase 3)
- AHNAK (AHNAK nucleoprotein)
- IGHA1 (immunoglobulin heavy constant alpha 1)
- SRPK3 (SRSF protein kinase 3)
- ARK2N (arkadia (RNF111) N-terminal like PKA signaling regulator 2N)
- ADM (adrenomedullin)
- ZBED4 (zinc finger BED-type containing 4)
- NMT2 (N-myristoyltransferase 2)
- KCNE1 (potassium voltage-gated channel subfamily E regulatory subunit 1)
- PTCH1 (patched 1)

Decreased expression (98):
- PICK1 (protein interacting with PRKCA 1)
- CHRNA6 (cholinergic receptor nicotinic alpha 6 subunit)
- RGL1 (ral guanine nucleotide dissociation stimulator like 1)
- PIGQ (phosphatidylinositol glycan anchor biosynthesis class Q)
- KIF13B (kinesin family member 13B)
- NKX3-2 (NK3 homeobox 2)
- CAMK1 (calcium/calmodulin dependent protein kinase I)
- LOC390998
- ZCWPW1 (zinc finger CW-type and PWWP domain containing 1)
- HSF4 (heat shock transcription factor 4)
- GMPR (guanosine monophosphate reductase)
- CDK5RAP2 (CDK5 regulatory subunit associated protein 2)
- TSC22D4 (TSC22 domain family member 4)
- LZTS3 (leucine zipper tumor suppressor family member 3)
- SIGLEC15 (sialic acid binding Ig like lectin 15)
- ZIC3 (Zic family zinc finger 3)
- KLK8 (kallikrein related peptidase 8)
- FGL1 (fibrinogen like 1)
- H2AC13 (H2A clustered histone 13)
- SMIM14 (small integral membrane protein 14)
- C8orf44 (chromosome 8 putative open reading frame 44)
- PLXNB3 (plexin B3)
- DUSP9 (dual specificity phosphatase 9)
- ZBED1 (zinc finger BED-type containing 1)
- ENO3 (enolase 3)
- MUC3A (mucin 3A, cell surface associated)
- BIRC7 (baculoviral IAP repeat containing 7)
- GLS2 (glutaminase 2)
- DPY19L1P1 (DPY19L1 pseudogene 1)
- AGPAT3 (1-acylglycerol-3-phosphate O-acyltransferase 3)
- UBQLN4 (ubiquilin 4)
- NFKBIL1 (NFKB inhibitor like 1)
- CRIP1 (cysteine rich protein 1)
- CCDC9 (coiled-coil domain containing 9)
- NUDT18 (nudix hydrolase 18)
- ALOX12 (arachidonate 12-lipoxygenase, 12S type)
- RELB (RELB proto-oncogene, NF-kB subunit)
- MMP2 (matrix metallopeptidase 2)
- B4GALNT1 (beta-1,4-N-acetyl-galactosaminyltransferase 1)
- MNMIP1 (manchette microtubule inner protein 1)
- MFGE8 (milk fat globule EGF and factor V/VIII domain containing)
- SPTBN2 (spectrin beta, non-erythrocytic 2)
- SOAT2 (sterol O-acyltransferase 2)
- CRY2 (cryptochrome circadian regulator 2)
- AXIN1 (axin 1)
- SYNC (syncoilin, intermediate filament protein)
- TARP (TCR gamma alternate reading frame protein)
- FRMD1 (FERM domain containing 1)
- NPPA (natriuretic peptide A)
- CYP2B7P (cytochrome P450 family 2 subfamily B member 7, pseudogene)
- WDR62 (WD repeat domain 62)
- PLA2G4C (phospholipase A2 group IVC)
- VIM (vimentin)
- DRD1 (dopamine receptor D1)
- S100A4 (S100 calcium binding protein A4)
- DGAT1 (diacylglycerol O-acyltransferase 1)
- GNA14 (G protein subunit alpha 14)
- TRPV1 (transient receptor potential cation channel subfamily V member 1)
- H2BC14 (H2B clustered histone 14)
- MAST3 (microtubule associated serine/threonine kinase 3)
- THNSL2 (threonine synthase like 2)
- IL22 (interleukin 22)
- VIPR1 (vasoactive intestinal peptide receptor 1)
- LYL1 (LYL1 basic helix-loop-helix family member)
- PCDHGA8 (protocadherin gamma subfamily A, 8)
- UNC119 (unc-119 lipid binding chaperone)
- KDM5C (lysine demethylase 5C)
- PIGN (phosphatidylinositol glycan anchor biosynthesis class N)
- HSPA1L (heat shock protein family A (Hsp70) member 1 like)
- SPON2 (spondin 2)
- DMTN (dematin actin binding protein)
- PMCH (pro-melanin concentrating hormone)
- IRF2BP1 (interferon regulatory factor 2 binding protein 1)
- MAP4K2 (mitogen-activated protein kinase kinase kinase kinase 2)
- FAM30A (family with sequence similarity 30 member A)
- CCDC71 (coiled-coil domain containing 71)
- MUC3B (mucin 3B, cell surface associated)
- PLEKHF1 (pleckstrin homology and FYVE domain containing 1)
- PYCR3 (pyrroline-5-carboxylate reductase 3)
- SNAPC2 (small nuclear RNA activating complex polypeptide 2)
- CLCN2 (chloride voltage-gated channel 2)
- CCNO (cyclin O)
- RNF39 (ring finger protein 39)
- STK16 (serine/threonine kinase 16)
- TBX19 (T-box transcription factor 19)
- SLCO2A1 (solute carrier organic anion transporter family member 2A1)
- EGFL7 (EGF like domain multiple 7)
- SLC44A1 (solute carrier family 44 member 1)
- OR7E47P (olfactory receptor family 7 subfamily E member 47 pseudogene)
- SERGEF (secretion regulating guanine nucleotide exchange factor)
- DBF4B (DBF4B-CDC7 kinase regulatory subunit)
- MAPK10 (mitogen-activated protein kinase 10)
- GCNT2 (glucosaminyl (N-acetyl) transferase 2 (I blood group))
- HYI (hydroxypyruvate isomerase (putative))
- ZNF41 (zinc finger protein 41)
- GABBR1 (gamma-aminobutyric acid type B receptor subunit 1)
- RHOBTB2 (Rho related BTB domain containing 2)
- VPS39 (VPS39 subunit of HOPS complex)
